Gene list: Nafamostat (mesylate)_SNU-1
Species: Homo sapiens
Database: Harmonizome dataset Tahoe Therapeutics Tahoe 100M Perturbation Atlas
Description: Nafamostat (mesylate) perturbation in SNU-1 cell line (Tahoe Therapeutics)
Set type: drug perturbation
Association: gene-drug perturbation associations by differential expression of gene following drug perturbation
Measurement: gene expression by RNA-seq

Increased expression (100):
ERO1A, RPL4, EZR, RBM39, PDE4D, RPS2, GOLGA4, SHC1, EIF1, PRELID2, HSP90AB1, PRRC2C, ZNF292, DSCAM, AKAP9, ITGB1, RPS18, RTN4, NCEH1, GBE1, SRRM2, SLC38A2, PDGFC, RBM25, ENO2,
RBPJ, ANK2, EGFR, CSF1, PLXNA1, FLNB, NQO1, SESN2, PPP1R15A, NUP58, UBA6, ZNF608, BRD2, TXNRD1, GARS1, EEF1A1, SQSTM1, BNIP3, VMP1, PCBP2, ATF4, ATP9B, EEF2, HNRNPA1, LUC7L3,
MGAT5, ROCK1, MT2A, RSRC2, PSAT1, NAMPT, EFNA5, PFN1, TBC1D22A, TFG, MEF2A, IRS1, CAMTA1, CD55, RPL17-C18orf32, JMJD1C, RPL18, SRSF11, ASPH, RPS12, GATA6, CCNL1, RB1CC1, DHFR, PER1,
SET, ZBTB20, MBD5, EEF1G, HDGF, TMF1, GPR107, PKM, PNISR, ARID1A, LENG8, TMEM41B, EXT1, DENR, PSMD14, ETS1, S100A6, ADAM9, NFE2L1, RPS3, RPL12, KMT2D, KDM6B, BTBD9, ELOVL5

Decreased expression (100):
GAPDH RBMS3 B3GALT1 CPED1 BMP10 PDE4B FOXP1 AHNAK TPT1 VCL DLG1 SSBP2 NBEA ADAM10 MKI67 PGK1 BMP2K SEMA3A PTMA MYO5C HDAC9 ENOX1 SLC1A3 NFIA ACTG1
NAV2 TMSB4X STAT1 HSPA5 TNFRSF11B ZNF438 CAMKMT AP3B1 NUCKS1 DIAPH3 CYB5B TCF7L2 PRKDC RPLP0 CALM2 EML4 HNRNPA2B1 HSPH1 KHDRBS1 BPTF MTHFD1L CUX1 HNRNPU ARL6IP1 EBNA1BP2
TOP2A DPYD ARL4C HSPB1 DOCK1 HNRNPD S100A4 GSE1 RPL19 RPS23 GNAQ ZMYND8 SOX6 PRUNE2 RSL1D1 RPL35A MYL12B CSE1L WSB1 LARP1 TPM4 SYNE2 SMC4 AGAP1 EXOC6B
DEK SLC5A3 ACACA PSIP1 CD47 KPNB1 GPATCH8 SPATS2L FAF1 MBNL1 EPS8 LPP VDAC1 HNRNPH1 HNRNPK EIF4G3 GPHN NSD2 KIF5B DUSP6 PDIA3 SEPTIN11 PDE7B YWHAE APP
